Gene set: Pasireotide (acetate)_SNU-423
Species: Homo sapiens
Database: Harmonizome dataset Tahoe Therapeutics Tahoe 100M Perturbation Atlas
Description: Pasireotide (acetate) perturbation in SNU-423 cell line (Tahoe Therapeutics)
Set type: drug perturbation
Association: gene-drug perturbation associations by differential expression of gene following drug perturbation
Measurement: gene expression by RNA-seq

Increased expression (100):
HSP90AB1, NDRG1, EEF1A1, HSP90B1, SFTPA2, RPS6, BNIP3, EEF2, PLOD2, RPS12, VEGFA, AKAP12, HDAC9, GLIS3, ITGA2, APLP2, ASPH, DCBLD2, TXNIP, CD44, P4HA1, RPS2, NPM1, EEF1G, PABPC1,
B2M, DST, SPTBN1, LDHA, OPTN, YBX1, HIVEP2, GAPDH, MYH9, GOLGB1, MXI1, MACF1, PCBP2, ARRDC3, TMF1, TPM3, SQSTM1, APP, ERRFI1, TSC22D2, MSN, RND3, OGA, MAGI2, EIF3A,
PPFIBP1, BICC1, PHF3, PPP1R15A, OSBPL8, MATR3, BRD2, AKAP9, EIF1, SERPINE1, CANX, USP37, IFIT2, RPS8, EIF2S3, RPS4X, SLK, IFIT3, LAMC1, PHF21A, ETS1, ENO1, ANXA1, EIF4B, RPL37A,
PLS3, HSPA8, SOX9, ARFGEF3, PALM2AKAP2, AKAP13, RPL11, GOLGA4, UBE2B, HSP90AA1, ZNF292, AHR, HMGA2, YWHAE, SMAD3, VMP1, RACK1, EPB41L2, DEPP1, RPS3, GALNT2, HSPD1, TAF1D, CLU, ZNF608

Decreased expression (100):
VIM, FRMD4A, TMSB10, NAMPT, IER3, TPT1, HLA-B, HIF1A, RPS24, NAV2, CADM1, TRIO, UBE2E2, ZMYND8, PAPPA, TPM4, SDK1, EGR1, ARPC2, PDE10A, PTMA, GNB1, ACTG1, ZFAND3, AGAP1,
CTSD, SCD, RPS21, SPARC, CLIC4, RPL35A, IGFBP3, PHLDB2, P4HA2, RAP1B, CASK, TANC2, PTPN12, ABI3BP, RAB7A, TUBB, VCL, ZFP36L1, AKT3, SFRP1, C3, STAT1, KLHL5, HMGA1, PALLD,
HSPA5, IFI16, ERGIC1, WTAP, GNAS, SOX5, FNIP1, FLOT1, DIAPH2, KLHL24, EGFR, INHBA, KLF6, STRN3, RPL23, ZSWIM6, PHLDA1, DLG1, CLMP, RB1CC1, TGFBI, TOP2A, NAV1, UBE2V1, KIF4A,
MIDN, SLC35F3, ZMIZ1, SMAD2, NABP1, DENND5A, NF1, COL8A1, BNC2, ARFGAP3, COL1A1, CBX3, SUCLG2, PTPRF, UBR4, PGK1, ATP13A3, ABCA1, ANKRD12, PTBP3, EDIL3, GAS2L3, MAPK8, ENO2, SLC22A4
